Organism: Homo sapiens
Source: Enrichr library LINCS L1000 Chem Pert
Set type: genes differentially expressed after treatment with a drug or compound
Resource: https://clue.io/

Up-regulated or higher (62):
DKFZP434A062 INVS NRTN ZNF329 NRG1 ANK2 PRPF18 PGGT1B HSPA13 ASPN ETF1 P2RY13 PGGHG DUSP7 LHCGR BABAM2 ZXDB MOG ARID4B PPP2R5D PTMA MPP3 ATP1B1 MTCL1 CASP6
ANAPC5 IL16 PTK2B ZNF586 OR7A5 TATDN2 HESX1 MELK TADA3 SOX11 CTSD NPRL3 BICD2 IFNA14 SYNRG ECEL1 DCSTAMP ABI2 DPF2 CDK10 KCND3 IGHM KCNK7 DEFB1 BIN3-IT1
XK FMO5 DSN1 IDUA NFKBIA IMPG1 SOS2 CAPRIN1 IPO9 DICER1 NR4A2 TAPBPL

Down-regulated or lower (41):
DNASE1L1, ELK4, CXXC1, ANK3, SNHG20, ARRB2, ABCD1, AP1M2, DHRS9, CDT1, CTDSP1, APOA1, ATF4, DSP, METTL4, LOC100170939, FKBP4, ADAM18, SZRD1, HMOX1, CTDP1, CD47, ASS1, TOR1A, NOC2L,
CA5BP1, SLC1A4, DEPDC1, GRM5, GAS2, KCND3, HCG4, CRHR1, CD53, B4GALT7, CORIN, FBXW10B, RPAP1, CHD3, DYNC2LI1, SLC2A6

Gene set: CPC006 HCC15 6H-7b-cis-10.0
